GSE130401 6 V 3 TRAMETINIB HUMAN
Homo sapiens, Enrichr library RummaGEO DrugPerturbations 2025

Study: GSE130401
Set type: genes differentially expressed after treatment with a drug or compound
Resource: https://rummageo.com/

Up-regulated or higher (174):
SCN3B, MAFB, ARL10, ID2, HGSNAT, TMEM169, EYA1, IGFBP5, COQ6, CDH18, FOSL2, MAMDC2, CUL7, GATA1, SSTR5, NICN1, GOLGA7B, SNAI1, SYTL3, EFEMP2, RNF112, STAT2, SLC38A1, ARMCX2, TCEAL1,
MAGED4, MFSD11, VMAC, ACOX2, SLC22A6, PARP3, ARHGAP4, GSTT2B, PTPRQ, AKR1C1, C11orf71, ADAMTS10, BMF, TMEM35A, CFAP65, CCDC154, HEXD, MINDY4, BDKRB2, ADAMTS12, APLF, CLDN4, COLEC11, EPHX2, CEBPD,
GGT5, HOMEZ, FSCN2, OCA2, TMEM198, CLU, OTOG, EXOSC6, SECTM1, MC5R, TUBG2, PTPRM, ARMCX6, TIMP4, USH1C, DLC1, DNASE1L1, TSPOAP1, SSC4D, ADAMTSL1, PRSS56, PLSCR4, GLI4, PCDHB2, SYN2,
ZNF697, SFT2D3, NRP2, PMP22, RALYL, KCNC1, HOGA1, TMEM80, NOX4, NRK, MTURN, SMAD6, NCAM1, MFAP4, STK36, PCBD2, ZNF513, EPAS1, INKA2, WDR88, CFAP95, SPATA20, MYL5, PYROXD2, DBH,
ZKSCAN7, RYR2, WDR45, POTEC, ADCYAP1R1, ADM, FRZB, GRIK5, SEMA6A, GPR61, APBA1, TRAPPC6A, CCDC159, ANK3, CFAP68, ERBB2, TLN2, IRF9, BEX2, LBX2, DRICH1, ING4, EXOC3L1, MARVELD1, AHNAK2,
SMAD7, PRSS27, CYB5D1, PLSCR5, ABCC8, PCDHB14, PIP5KL1, DNAI4, RIPK1, WIPI1, PEX11G, SNAI2, FAM161B, SPEG, CDK5R2, ACTG2, FBXO32, C1orf50, IGSF1, AP1G2, ATF5, TIMM10B, MYOG, ADAMTSL2, ANK1,
TRIM9, PCDHGA2, SLC22A8, ANGPTL4, ARHGAP9, UNC80, CDH15, APOE, PCDHB11, CIMAP3, NTRK3, MANEAL, PTGES3L, HSPA12A, SDSL, PNMA2, GSX2, ZCWPW1, AKR1C2, GTF2IRD2B, TLX2, C1RL, FAXDC2, PRKD1

Down-regulated or lower (325):
SLC7A1, NUP210, MAOB, DGKG, CHODL, PPARG, PPARGC1B, PTPRJ, XIRP2, CHST11, PLCH1, NRG1, ANG, GRPEL1, PRKAG2, DUSP4, ADCY1, ASNS, NPTX2, CAMK2N1, JAKMIP1, DNA2, RAP1GAP, SHC3, PRICKLE1,
DYNC1I1, SYNJ2, PYDC1, SVIL, PHLDA2, SPTSSB, DCUN1D5, PROSER2, ARHGAP9, SLC20A1, KLF6, SOAT1, BNIP3, HACD1, NRN1, SSX4, MAFF, ARSJ, SLC6A6, LSM11, TYRP1, DLX5, NGEF, ADAMTS1, CEBPB,
YBX3, DIMT1, PRPS1L1, COQ3, PRR11, CYP1A1, DPYSL3, BATF3, PRDX1, MICOS10-NBL1, EPHA8, SEC14L3, MYRIP, ETV4, CAMK1D, ITGA5, NFKB1, CKAP5, ATP10D, RUMY1, RHOV, FCGR2A, CCNB1, TNFRSF21, NRARP,
TSEN2, PRKCA, CCDC74B, SLCO4A1, PRTN3, CBLN2, RTTN, PNO1, TMEM229A, TUBGCP3, GAPVD1, FIRRM, LDHA, KCNAB3, SH2B3, COA1, MRAP2, SSH2, RACGAP1, PPEF1, RUMY3, CPED1, RUNX2, ITM2A, DUSP5,
RFX2, MCUB, TIPARP, CDH2, GBP2, MFSD2A, GPR160, C2CD4C, FAM131C, TLL2, KIFC3, CPOX, EVA1A, REPS1, GMPS, SIMC1, C2CD2, EGFL7, ARPC5, ANKRD27, EPB41L2, ZNF518B, CMC2, NEMP1, NUP205,
BACH2, QSOX2, WASF3, VEGFA, KCNS3, AURKA, TMEM52, MPZ, MAP3K5, NOP56, STAMBPL1, ZNF608, PPFIBP2, TEX29, BTBD3, TPX2, NLRP4, ATP2A2, ATF3, PDZRN4, NSD2, JPH1, CD40, AFM, CRABP2,
SLC10A4, CAPN6, GPR3, MICOS10, PRSS12, SPRY2, TCHP, SEC24D, C1orf21, DARS2, ETV5, NUP160, CKS1B, NR4A1, LGI2, SCD, VDAC1, CKS2, GPAT3, GPR50, PLEKHA7, RAPGEF5, MAP3K1, ANKRD45, TAGLN2,
ADNP2, CORIN, HEY1, IDH3A, ZDHHC13, HPCAL4, AMOTL1, PHYHIPL, MATCAP2, PPA1, RASSF2, SLC9D1, PTGES3, MYO10, IER5, WNK2, SRXN1, COLGALT2, FKBP5, LAMA1, SPRY4, PPFIBP1, MPP2, PDE4B, GTF2E2,
FAM81A, TSEN15, PTTG1, FOSL1, TXNRD1, PTPRE, TRIM47, PPP2R1B, GARS1, METAP1, NSUN2, SLITRK3, DIRAS2, APLP2, DCAF8L1, FAM162A, HS3ST6, KIF21B, NKD2, STK4, NALF1, HOOK2, CDR2, EID2, CDCA3,
CCNB3, MTHFD2, MXI1, H4C15, INSYN2B, CLMN, SYT2, SRSF4, PLXNA4, KLHL13, HOXC13, DNAH5, NOCT, RAB12, LRP8, ESYT2, PALMD, ARG2, C12orf75, IRS2, PAPSS2, PFKP, SLC45A3, LRRC1, KIF24,
CDCA7L, RTN4IP1, JAG2, KCNA3, PHLPP1, SV2C, NBEAL2, SLC39A8, MYCBP2, GRM8, ATP1B3, TMEM74, TMEM131L, MELK, B3GAT1, KCTD20, EPB41L4B, RORA, GMPR, CUBN, CCDC88C, PDLIM5, ABHD17C, DUSP6, TLE4,
DYRK3, OSBPL10, PRC1, RUMY4, UBE2G1, COX17, ARHGEF16, COL1A2, RUMY2, SMCO4, PHKA1, MYLK, RET, LOXHD1, NFXL1, NID1, MAPRE2, UBE2T, CMPK2, ACSL1, MESP2, PPP3CC, PLIN4, RAB29, IARS1,
HS6ST3, SPRED2, LAMA4, OTULIN, MTCL1, FRMD3, UNC5C, NQO2, LARP4B, CRLS1, GOLGA8O, SYT9, RNF8, TOMM5, NT5DC3, ILDR2, HTR7, SREBF1, CACYBP, CXCR4, CORO1C, ADIPOR2, SH3RF1, TTC39A, LDLR
